Organism: Homo sapiens
Source: Enrichr library Sciplex Drug Perturbation Signatures 2025
Set type: genes differentially expressed after treatment with a drug or compound
Resource: https://jaspar.elixir.no/

Up-regulated or higher (500):
RPL38 FXYD5 PCNX2 MAML2 PSMA5 RPL18A PRPF40A UBB PDLIM5 IARS2 SCD DPYSL2 DDB1 ERCC1 ATRX TSPAN5 GJD3 CCDC88A ITGB1 CYP24A1 TM7SF3 SYNGR2 HNRNPU AKAP12 SLC38A1
RBM41 EXOG PKN1 RTN4RL2 PSMD11 DNA2 HMG20A PLXNB2 HIVEP3 DKK1 RUSF1 FDPS YWHAB MYL12A DENND6A PDE7B ZMYND8 KDM1A CCDC14 CSNK2A2 GNAS FBXO27 ASPH SMG1 CLTCL1
SCN8A EIF5B PRPS2 CALM1 SCML2 ERC2 MTCH1 MEGF8 MTDH PON2 VDAC1 NHERF1 GSTCD RNF111 AGPAT3 WWTR1 G3BP2 FERMT2 SLC11A2 CAP1 MPG REEP4 BLTP1 MCM6 SDK2
EIF4G3 GRAMD1B POLK THOC1 TNS3 CD46 TRAM1 FBXL17 HSP90AB1 VMP1 COCH CD63 DSG2 AGR2 PITPNM2 PACS1 HKDC1 SGMS1 BMERB1 CDC42BPA NSRP1 FHIT SGPP2 IL6ST MYEOV
COP1 TSR1 CERS6 FADS2 PRKCH EIF2S1 EML4 FRMD5 AAK1 LY6E PRKCE KRT7 DIAPH1 KIF23 TMTC2 PAPOLA MTHFD1L CCND1 UBE3A SDF2 TMEM41B PSMB4 PTPRM WDR27 CUEDC2
TRPC4AP PRSS23 NCKAP5 FAM234A CORO1B KTN1 ZFHX3 PRKD2 COX8A SYT1 KRT8 GPRC5A ITPRID2 REEP3 SLC35F3 PLEKHA7 S100A6 SMYD3 TPM4 PLPP2 SLC12A2 WASHC3 NPDC1 SUPT5H BNC2
KIF2A S100A10 CNNM1 HOOK3 GPHRA SUPT20H ZFP36L1 HMGB1 IGFBP4 KLHL5 MAP3K11 TUBB AUTS2 STXBP1 UBR4 CARMIL1 DOCK3 JAZF1 DHX15 PGRMC2 HSP90AA1 ANK3 TTC17 PATJ AKR1C2
SLC7A11 RBM4B FCGBP PTMS MARCKS ZNF638 EHD2 AHCTF1 RBM20 NACA EP400 RPL8 CALU HSD17B12 TASOR2 SPPL3 TAF15 MORF4L2 BSG NME7 PRRC2C NUDC NIPBL ZC3HAV1 STARD7
NR6A1 CUX1 NAA15 COL5A2 CHD1 SNRPB SPTBN1 SNX24 SPINT2 DENND5B AKR1C1 STAG2 UQCRC1 TGM2 RNF217 SEMA3C THSD7A SMC1A FARS2 CEACAM6 MTPN RAB33B BICC1 TESC ARFGEF3
ANTXR1 NEDD4 CHMP5 DNM3 BCL2L1 VIM RDX LGALS1 JAK1 PLEKHH2 PARD3 VCL ACTG1 NDUFS1 UBE2E3 LTBP1 RPS27 PRKAA2 DGKH CD55 MRPL20 IGFBP6 CLNS1A NQO1 CTSC
NLGN4Y EPRS1 ADRA1B TSPAN3 COX7A2 AHNAK2 BRWD3 PPFIBP1 INSR SRGAP2 HIF1A ITPR2 AKR1C3 PPP2R2C ACTN4 LDHA NIPSNAP1 ZMAT4 MMAB RTTN MACROD2 SSRP1 UBC ABCG2 DBT
ZNF235 RSU1 IDH3A CUTA SZT2 LRIG1 ARHGAP35 SQLE SERTAD2 KIAA1671 NCOA7 TGIF1 PTDSS2 LTBR SCARA3 BCAM NACC2 TFE3 FOXM1 PLA2G4A SPTLC2 R3HDM1 SHLD1 TYW1 MYH10
TMEM44 PFN1 TMEM179B KRT18 ARHGAP21 AKR1B10 ITGA6 ZNF217 NUDT5 GALNT14 PKM TPD52 CLASP1 NCOR2 PLCE1 RPS4X GALNT10 PPP1R15B CXXC1 ELOVL6 ASPM TUFM PRRC2B POLR2L ZNF212
ID3 SELENOS FBXW7 PPP1R9A NEO1 RAB29 FLNA SH3PXD2B YIF1B UBL4A FASTKD4 PRKDC MUSK TFB1M ARL4C AOPEP CALM2 PTGS2 DNM1L USP14 MRC2 SETD2 CAVIN1 PNKP ASAP1
ALDH1A1 P3H4 DYNC1LI1 CYTH1 CYBA ZNF609 EMP2 NME1 JUP PIKFYVE FRYL NT5C3A EPDR1 EMC10 GAPDH RSPO3 JPT1 DNAJC1 TLN1 BRI3BP SETX UNC13A LNX1 SARAF CBR1
MAML3 TMBIM6 RPS21 CBX1 PDK4 CEMIP TBX3 MASTL PRAF2 CCNY CALR IMMP2L PUM1 DCBLD2 RPLP1 DIAPH2 RPS2 FNDC3B CACNB4 HDX RFX3 PBX1 ACTR1A VPS35 SH3KBP1
NCKAP1 TPM3 F2R BTN3A3 CTIF PLCB4 ITFG1 SLC2A13 PLEKHA1 SFTPA2 DNAJC7 SORT1 AGTPBP1 IL18 GIT2 RPS12 ATP1B1 GALNT1 ARHGAP18 POLR2A KHDRBS1 HDGFL3 PDIA6 ZFR TMEM167A
TNS4 CADM1 PDGFD ITM2C POGZ ATP2B1 GORASP2 MRTFB TEAD1 PDE4B SLC12A9 SFMBT2 AREG CGGBP1 RNF43 RPL37A NUCB1 TMCC1 TAX1BP1 MKNK2 SRSF10 WIPF2 SLC35F6 APRT EDN1
PCLO KPNB1 CNDP2 CBR4 GALNT6 EIF5AL1 ITGA3 GPHN CD44 SLCO3A1 LIMCH1 CUEDC1 FEZ2 ARMC9 NRCAM TOR1AIP2 PRAG1 CDH17 CKAP4 UBE2H PILRA SEL1L CDC50A MYO1E CBX5
AKR1B1 PPP3CA CANX EDARADD PRKD1 FRMD3 OSBPL10 MSN SHQ1 ABTB3 TRIM33 BICDL1 LRIF1 ADAR CD151 MAP1B CLPTM1 SYT13 EPN2 UBA6 SLC35E3 SLC7A7 AIG1 INPP4B NAP1L1

Down-regulated or lower (500):
MRPL13 PIGL GLDC SOS2 PHC3 LSM14A AGO2 SLC33A1 CMIP MTMR3 TLK1 GEN1 CRK SLC25A37 CLIP2 MBTD1 RHEB NUDT19 SMARCC1 IGSF11 KLF12 CPEB4 GIGYF2 TRPM7 ZNF207
RARRES1 NT5C2 CYP20A1 NFAT5 BTBD10 GPC6 VCAN ASH1L XPNPEP3 GOLPH3L LURAP1L UEVLD KMT2E SFXN5 LCLAT1 TDG AFF1 LGR4 NOP58 NUMB ARL15 GSK3B SPOP DSTN HELZ
MGLL ZRANB3 EFNA5 ALCAM GCN1 PLAA TFCP2 DHRS3 FTO SPAG9 TP53I3 PDE4D SLC25A16 PDIA4 GCNT3 KIF13A KLHL22 GCLM MLLT3 GGNBP2 REV3L DLGAP4 UBE2K WDFY1 PSD3
FOSL1 CRTC3 FKBP15 POLR1A RARS1 CNOT1 CRLF3 UBAP2 SMIM44 MCU RNF213 ASXL1 GFPT1 PRPF8 ETV6 SRGAP1 CLTA EPS8 MICU2 TFG FGB CENPF SERPINA2 RHPN2 TMOD3
MYRF URI1 NR1D2 LRRFIP1 CDC73 EIF5 FBXO11 FAM107B TGFBR2 REV1 CDK13 PIAS1 ARRB1 MAVS MAP4K4 HSPA9 GDI2 WDR70 CFLAR TENT4A RPL28 SHISA5 MPHOSPH9 ST6GAL2 TM4SF20
NLN RBBP4 NFX1 DENND5A LLGL2 FTL FNDC3A NBAS NRG1 LGALS12 FAM20B MTFR1 FOXO3 EPB41L1 STIL VAPA YARS1 WNK1 SCAPER TNFRSF10B TMEM87A NECTIN2 IGFBP3 PAPPA ADCY9
TRPC1 PHKA2 THADA TXNRD1 PMM2 ARMH3 KRT81 ZNRF3 DNAAF9 USP54 GOSR1 ANXA4 PDXDC1 RBM39 MZF1 LRP8 GNB1 NCEH1 RPRD2 PCNT UNC13B SNX8 SIPA1L3 TLK2 HDAC8
UBE2R2 ANKIB1 WWOX LARP4 NUCKS1 IL1R1 EZR PTGR1 GSR TUBD1 VAV3 FAM222B FGG PAK4 RBM6 PTPRK NBEA MTCL2 KRIT1 PPM1D AK1 RPS11 FN1 SCMH1 MED13
HP1BP3 ATP1B3 CPLX2 AGFG1 CASK PARVA PAFAH1B1 JMJD1C RMND5A KCMF1 NFE2L2 APP CENPP BIRC6 LYPLA1 KDM2A MAGT1 PCED1B ABCC3 DENND11 CA12 PPARA PRR12 EGLN1 PITPNA
CHD9 RAB10 USP34 RAB3GAP1 EIF3A NAMPT DHX9 NR3C1 CREB3L2 CNTNAP3 LRMDA USP36 RNASE1 NUP98 CDK19 METTL16 SMG6 EIF3B CEP170 ANKFY1 RBM47 MAP4K3 RNF34 DPP8 NCOA1
SLC6A6 FGD6 TTC28 TM4SF4 CLMN UBAP1 SMAD3 KANSL1 GCLC CELF1 ASXL2 AVL9 MSI2 SON KYNU ATP8B1 AEBP2 SAFB2 AARS1 MDM2 ARID4B ZBTB20 RPS19 RPL6 TCF25
TBC1D14 IRS2 RALGAPA2 CDKAL1 FOXN2 PLCH1 LATS2 YIPF4 FAF2 FBXW8 CYTH3 ARB2A SMURF1 TFPI LRIG2 AKAP10 NCOA2 ARFGEF2 ECPAS TRAPPC9 PM20D1 TAF1 ATAD2B UBA2 NUP62
USO1 IPO7 KAT6B SYNE2 DCDC2 CEMIP2 CP RHOBTB1 RAB11FIP1 PABPC1 MACF1 UIMC1 NCOA6 ARID2 ABL1 DSCAM TBK1 SLC23A1 MAPKAP1 COL4A5 WDR26 RIOK3 CATSPERB ARHGEF28 BRD4
LHFPL2 GNG12 PSEN1 MEIS2 DYM AKAP13 GDNF ANXA11 PPP2R5E SPG7 RALGAPA1 MORF4L1 HNRNPC ATXN7 CDC27 TPR HECTD4 FILIP1 EEF1D CACNA1D C5 EPB41L5 OPHN1 BMPR1B CUL4B
WWC1 RNF19A NRP1 CBFA2T2 TNRC6B ABCC1 PDS5A SSR1 PTCD3 EHBP1 GPATCH8 USP4 AK3 CPPED1 GULP1 LRP1B ARFGEF1 EIF4G2 GNAQ ARHGEF12 CNTN1 LRCH3 CNTLN BCAS3 OGA
ARHGEF3 SMYD4 PPM1B DNM2 RNF115 STIM1 APPBP2 TOP2A HDAC7 AATF ZNF148 THSD4 STAT6 EIF4A3 LITAF TMEM117 MGST1 GOLPH3 ABHD3 LUC7L3 GNA12 TBX18 KCNT2 ATXN2 DAPK1
SDCCAG8 BLVRB CCNB1 DNAJC16 KIAA1958 CNOT2 SYNRG LMBR1 VPS53 PPP4R3A SRFBP1 GLG1 PDE10A ATP9B ARHGAP26 RPS6KA3 AGAP1 IFT140 RALY GART ELF2 PCM1 WDR44 OSBPL9 DYNC1H1
ZDHHC20 EEF1B2 RBPMS RAI14 UBE2D3 BAZ1A GALK2 CSGALNACT1 DUSP16 GLIS3 IGF2BP3 SH3RF1 CNKSR3 MRTFA PDE1C BCL9L CRIM1 KLHL8 CDC25C REL HNRNPR AVEN FGA BLMH ARF4
RAB1A CAMSAP1 SH3PXD2A ZNF146 KIF1B ADD1 SQSTM1 RPS6 SLC41A2 THRB STAT3 PIP4K2A GPCPD1 ADAMTS10 ACBD6 HERC4 RRP12 UNK MLEC ARHGAP17 AP4S1 TCP11L1 SRSF4 DDX46 MB21D2
TOM1L2 LRRC23 NFATC3 UTY CNTNAP3B MKI67 AFTPH CDC42 PDAP1 ABCC2 ERRFI1 METTL8 BCAR3 CYP4F3 SHANK2 EXT1 VPS8 TCF12 MUC5B INF2 ZZEF1 EIF2AK2 SEPTIN9 OPA3 PBRM1

Gene set: A549 RESMINOSTAT 100NM 24H
